Gene list: Burn C0006434 rat GSE802 sample 97
Species: Rattus norvegicus
Database: Enrichr library Disease Perturbations from GEO
Study: GSE802
Set type: genes differentially expressed in disease samples or models against controls
Resource: http://www.ncbi.nlm.nih.gov/geo/

Up-regulated or higher (280):
Efna1, Apex1, Acadm, Arg1, Agxt, F10, Ctrb1, Prss3, Echs1, Rpl12l2, Ctrc, Rpl18, Ptp4a1, Cpt1a, Canx, Fga, Bdh1, Ppif, Cd81, Scd, Rpl36, Gadd45a, Morf4l2, Slc25a3, Glud1,
Clu, Itih3, Mdh2, St6gal1, Gtf2ird1, Tdo2, Tmed2, Cyp2c11, Rpn2, Hpx, Pgam1, Rpl28, Hspe1, Mpc1, Akr1c12, Itm2b, Selenop, Cp, Aldoa, C3, Rps5, Stk10, Hbb-b1, Mapk6, LOC100360587,
Igfbp1, Bhmt, Hras, Il1rn, Rup2, Crem, Il6r, Rps27l, Hspd1, Hao2, Sod1, Hba-a3, Aspg, Cel, Rps26, Zfp354a, Hsd11b1, Foxn3, Cela1, Acox1, Rps6, Cpa1, Rps16, Hsd17b10,
Pgk1, Pzp2, Prkar1a, Lenep, Rps8, Kng1, Tle1, Pgrmc1, Ass1, Rpsa, RT1-CE16, Amy2a3, Errfi1, Gsta2, Pc, Ces1f, Nop58, Slc16a1, Klf9, Serpina3n, Igf1, Got1, Rps10, Agt, Rpl17-ps1,
Eef1a1, Alas1, Cps1, Id2, Med25, Rnase1, Apom, Snrpb, Cyp2c13, Sult1c3, Nfkbia, Slc41a2, Cela2a, Ybx3, Serpina3m, Apoa1, Hmox1, Mt1a, Litaf, Fabp5, Ttpa, Ppp2ca, Tomm20, Pla2g1b, Ybx1,
Ube2b, Lipc, Ephx2, Plin2, Mst1, Sult1e1, C7h22orf23, Cyp2b2, Sgk1, Rpl12, Ddx3x, Timm23, Calr, Ppp1ca, Cox4i2, C4bpa, Pnlip, Gjb2, Acadl, Hbbl1, Cyp3a2, Rpl39, Fh, Pcsk6, Eif3b,
Cyp17a1, Aldh1a7, Cyp2c7, Timm17a, G6pc1, Alpl, Sephs2, Ldha, Atp1b1, Cyp4a1, Btg2, HBA1, Ugt1a1, Cyp2c22, Thrsp, mt-Nd1, Rpl18a, Rpl4, Fgg, Slc28a2, Klf6, mt-Nd2, H3f3b, Slc25a5, Ctsl,
Cbs, Sdcbp, Map1lc3b, Insig1, Cpb1, Myo1b, Ube2g2, Sds, Rpl15, Ghr, LOC257642, Atp5pb, Myc, Capns1, Hspa5, Rpl36al1, Gc, Serpina3l, Csnk2b, Cyp2a2, Rps19, Cpa2, Mthfd1,
Atp6v0c, Cebpb, Apob, Phb2, Ninj1, Ifrd1, Hnrnpab, Ucp2, Hsd3b5, Nucleolin, Pim3, Mapkapk2, Cyp2c7l1, Rpl17, Fgb, Prdx1, Lrrc59, Btg1, Cyp4a2, Rps25, Por, Rps23, Clps, Cycs, Hsd17b13,
Cyp2b1, Pdp2, Cnbp, Cat, Acox2, Vmp1, Tat, Cited2, Asl, Eif3d, mt-Co3, Rps29, App, Gnl3, Hp, Rpl7a, Map3k12, Rpl3, Eci1, Mat1a, Nudt4, mt-Co2, RGD1562409, Mt2, Rps27a,
Pah, Tpst2, Rps11, Prss2, Sys1, Slc7a2, Lamc1, Cox4i1, Ctsb, Arfgap2, Gstm1, Rab11fip3, Polg2, Kyat1, Suclg1, Foxa3, Pitx3, Sycn, Vtn, Mdh1, Rarb, Prss1, Mup4l1, Sult1b1, Rps17,
Fn1, Rps15a, mt-Nd4, Fth1, Sdc4, Naca, Ttr, Pdk4

Down-regulated or lower (317):
A1I3, Abcc2, Abcc6, Abcd3, Abhd14b, Acaa2, Acly, Acsl5, Acsm2, Actb, Adh1c, Adh5, Afm, Agxt2, Ahsg, Ak4, Akr1c14, Akr1d1, Akr7a3, Alad, Alb, Aldh1a1, Aldh1l1, Aldh3a2, Aldh6a1,
Aldob, Amacr, Ambp, Apoa2, Apoc1, Apoc3, Apoc4, Apoe, Apoh, Aqp9, Asgr1, Atp5po, B2m, Baat, Bhlhe40, Bsg, C1r, C4b, C9, Ca3, Calm1, Ca5a, Cavin3, Cbfb, Cbx1,
Ccnd1, Cd14, Cdo1, Ces1c, Ces1e, Ces2e, Chdh, Cish, Cldn3, Cnn3, Colq, Comt, Coro1b, Cox6a1, Cox8a, Coxfa4, Crip2, Csad, Cst3, Ctdsp1, Cth, Ctsc, Cyb5a, Cyb5r3, Cyp27a1,
Cyp2a1, Cyp2b21, Cyp2b3, Cyp2c12, Cyp2c23, CYP2C6V2, Cyp2d1, Cyp2d2, Cyp2e1, Cyp3a18, Cyp3a23-3a1, Cyp4f4, Cyp4f6, Dbp, Dcaf6, Ddc, Ddt, Dhfr, Dnaja1, Dusp1, Dusp6, Dynll1, Dynlrb1, Eif4ebp1, Enpp2,
Ephx1, Erp29, Etnk2, F9, Faah, Fabp1, Fah, Fasn, Fbp1, Fdft1, Fdps, Fdxr, Fmo1, Foxa2, Ftl1, G0s2, Gaa, Gabarapl2, Galm, Gamt, Gapdh, Gchfr, Gclm, Glul, Gm2a,
Gne, Gnmt, Gpam, Gpd1, Gpt, Gpx1, Gsta1, Gsta3, Gstm2, Gsto1, Gstt2, Gucy2d, Gulo, Haao, Hagh, Hal, Hck, Helz, Hmgcs1, Hmgcs2, Hpd, Hpn, Hsd17b2, Hsd17b6, Id3,
Idh2, Ier3, Ifitm3, Igfals, Immt, Impa1, Itih4, Junb, Kctd13, Khk, Klkb1, Kmo, Kng2, Krt18, Krt8, Lamtor1, Lcat, Ldlr, Lgals8, LOC100361864, LOC100361879, LOC100363434, Rps24l7, LOC100365106, C19h19orf53,
Micos13, Ndufs6, LOC687048, Stmp1, Map2k2, Map3k1, Mapk3, Mgst1, Mgst2, Mgst3, Mif, Mogs, Mpst, Msmo1, mt-Atp6, mt-Co1, mt-Cytb, mt-Nd5, Mtarc2, Mug1, Mvd, Mx2, Myl6, Nat8b, Ncaph2,
Ndrg2, Ndufa6, Ndufa8, Ndufb2, Ndufb3, Ndufb4, Ndufb6, Ndufb9, Ndufc1, Ndufv2, Nqo1, Nr0b2, Nr1d1, Oat, Orm1, Otc, Pabpc4, Pcbd1, Pck1, Pdia4, Pebp1, Pemt, Pigr, Plg, Ppp2r5a,
Prdx6, Proc, Pros1, Prpsap1, Psma3, Psma7, Psmb4, Psmb8, Psmd11, Psme1, Psme2, Ptms, Pxmp2, Rab7a, Rbck1, Rbp1, Rbp4, Reep2, Hmgb2l2, Rgn, Rnase4, Rpl10, Rpl22, Rpl31, Rpl8,
Rplp0, Rpp21, Rps14, Rps18, Rps21, Rps7, Rps9, RT1-A2, RT1-CE12, RT1-Cl, Rt1-ec2, RT1-S3, RT1-A, Scly, Sdc1, Sdhaf2, Serpina10, Serpind1, Serping1, Slc10a1, Slc22a5, Slc22a7, Slc25a1, Slc25a11, Slc27a2,
Slc37a4, Slc6a13, Slc6a9, SLCO1A2, Sord, Spink1, Spint2, Spp2, Sqstm1, Srd5a1, Ss18, St13, Sub1, Sult1a1, Sult2a1, Sult2a2, Sult2a6, Tf, Tkfc, Tmbim6, Tmem205, Tmem218, Tmem255b, Tmsb4x, Tpt1,
Tst, Ttc36, Tuba1b, Uba52, Ubc, Ubxn1, Ugdh, Ugt1a5, Ugt2b1, Ugt2b15, UGT2B17, Ugt2b37, Ung, Upb1, Uqcr11, Vcp, Zfp36l1
